CPC006 A375 6H-manumycin a-9.08
Homo sapiens, Enrichr library LINCS L1000 Chem Pert

Set type: genes differentially expressed after treatment with a drug or compound
Resource: https://clue.io/

Up-regulated or higher (8):
- ATP8B2 (ATPase phospholipid transporting 8B2)
- MPP3 (MAGUK p55 scaffold protein 3)
- EI24 (EI24 autophagy associated transmembrane protein)
- NRIP3 (nuclear receptor interacting protein 3)
- NRXN2 (neurexin 2)
- ANKRD10 (ankyrin repeat domain 10)
- EXOSC4 (exosome component 4)
- DBP (D-box binding PAR bZIP transcription factor)

Down-regulated or lower (10):
- GRTP1 (growth hormone regulated TBC protein 1)
- DEPDC1 (DEP domain containing 1)
- COL8A1 (collagen type VIII alpha 1 chain)
- HHEX (hematopoietically expressed homeobox)
- ERG28 (ergosterol biosynthesis 28 homolog)
- CPS1-IT1 (CPS1 intronic transcript 1)
- HADHB (hydroxyacyl-CoA dehydrogenase trifunctional multienzyme complex subunit beta)
- DHRS2 (dehydrogenase/reductase 2)
- CIB2 (calcium and integrin binding family member 2)
- CEBPE (CCAAT enhancer binding protein epsilon)
